AE-03-MJ64_10uM
Homo sapiens, Harmonizome dataset NIBR DRUG-seq U2OS MoA Box Gene Expression Profiles

Dose=10uM, Acetic acid, 2-[4-[[4-(6-methoxy-3-pyridinyl)-5-[4-(trifluoromethoxy)phenyl]-2-thiazolyl]methoxy]-2-methylphenoxy]-, PPARdelta Agonists targeting PPARD (Novartis, 11663931)

Link: https://pubchem.ncbi.nlm.nih.gov/compound/11663931
Set type: drug perturbation
Association: gene-drug perturbation associations by differential expression of gene following drug perturbation
Measurement: gene expression by RNA-seq

Increased expression (13):
- APRT (adenine phosphoribosyltransferase)
- MYL2 (myosin light chain 2)
- ECH1 (enoyl-CoA hydratase 1)
- PGP (phosphoglycolate phosphatase)
- IMP4 (IMP U3 small nucleolar ribonucleoprotein 4)
- SEC61A1 (SEC61 translocon subunit alpha 1)
- BOP1 (BOP1 ribosomal biogenesis factor)
- EDF1 (endothelial differentiation related factor 1)
- RPL37A (ribosomal protein L37a)
- EIF5AL1 (eukaryotic translation initiation factor 5A like 1)
- BBS5 (Bardet-Biedl syndrome 5)
- POLR2E (RNA polymerase II, I and III subunit E)
- MAP7D1 (MAP7 domain containing 1)

Decreased expression (5):
CUTC, UBASH3B, AOPEP, PRPF40A, NEDD9
